Perturb_14882_KO_H11_ERP118037
Homo sapiens, Harmonizome dataset PerturbAtlas Signatures of Differentially Expressed Genes for Gene Perturbations

KO perturbation targeting H11 in PLB-985 cell line (Study accession: ERP118037) (PerturbAtlas)

Set type: gene perturbation
Association: gene-gene perturbation associations by differential expression of gene A following perturbation of gene B
Measurement: gene expression by RNA-seq

Increased expression (100):
PRR33, STARD5, CLN3, OGG1, DTX1, BAIAP2L1, TSPAN3, MARS1, RAB43, BOP1, GNPTG, BAHCC1, BEST1, RPL10, MAPK10, KRR1, DNAH10, TGFBRAP1, MYH11, B9D1, ALDH1A2, ZNF497, RRP12, MGST2, PPM1N,
ARHGAP9, UBXN11, CSNK1D, PDAP1, PFDN6, OPA3, SLC43A2, NIPAL1, PPP1R1A, HOOK2, GNAL, EPHA1, TCTN1, PRPF40B, HDGFL3, MPI, STAG3, ANGPTL6, UNC5A, RAB37, MRNIP, FOXH1, PSMB7, TMED1, ITGB2,
IKBKG, OPRM1, ZACN, SPSB3, H4C9, GREP1, IGSF6, NF1, MNMIP1, PRKCZ, GGA1, ART4, ZNF804A, CORO1B, PKMYT1, EME2, SNAPC4, KCNH7, JMJD8, MMP24, FANCA, EPHX1, LYSMD1, DUS2, BRI3,
TMEM186, PTPRB, COG5, GCC1, CEMP1, PIGB, PARP10, CASK, PTOV1, CLU, XRCC3, IDUA, TMEM132A, LINGO3, COG7, USP34, ZNF784, TSC2, SGSH, CEBPD, EIF3G, C1orf56, FAM184B, SLC19A1, PSMA3

Decreased expression (100):
- IFT20 (intraflagellar transport 20)
- TP53BP1 (tumor protein p53 binding protein 1)
- RELL2 (RELT like 2)
- TCP1 (t-complex 1)
- LSMEM2 (leucine rich single-pass membrane protein 2)
- IL17D (interleukin 17D)
- UQCC2 (ubiquinol-cytochrome c reductase complex assembly factor 2)
- CERKL (CERK like autophagy regulator)
- MTIF3 (mitochondrial translational initiation factor 3)
- SCD (stearoyl-CoA desaturase)
- PMEL (premelanosome protein)
- DIS3L (DIS3 like exosome 3'-5' exoribonuclease)
- SMARCB1 (SWI/SNF related BAF chromatin remodeling complex subunit B1)
- ASH2L (ASH2 like, histone lysine methyltransferase complex subunit)
- SLC7A6OS (solute carrier family 7 member 6 opposite strand)
- CERT1 (ceramide transporter 1)
- CYFIP1 (cytoplasmic FMR1 interacting protein 1)
- LOC122455342 (testis-specific serine/proline-rich protein)
- CALR (calreticulin)
- RMND5B (required for meiotic nuclear division 5 homolog B)
- BMP6 (bone morphogenetic protein 6)
- COX11 (cytochrome c oxidase copper chaperone COX11)
- BBS2 (Bardet-Biedl syndrome 2)
- GLT8D1 (glycosyltransferase 8 domain containing 1)
- ATP6V1C2 (ATPase H+ transporting V1 subunit C2)
- ENTPD1 (ectonucleoside triphosphate diphosphohydrolase 1)
- ACSBG1 (acyl-CoA synthetase bubblegum family member 1)
- RNF214 (ring finger protein 214)
- HSP90AA1 (heat shock protein 90 alpha family class A member 1)
- ERCC1 (ERCC excision repair 1, endonuclease non-catalytic subunit)
- NR2C2 (nuclear receptor subfamily 2 group C member 2)
- EIF2AK2 (eukaryotic translation initiation factor 2 alpha kinase 2)
- KLC1 (kinesin light chain 1)
- RHOF (ras homolog family member F, filopodia associated)
- SRR (serine racemase)
- CNOT1 (CCR4-NOT transcription complex subunit 1)
- DIS3 (DIS3 exosome endoribonuclease and 3'-5' exoribonuclease)
- INTS8 (integrator complex subunit 8)
- SLC12A6 (solute carrier family 12 member 6)
- ADAM17 (ADAM metallopeptidase domain 17)
- PLCE1 (phospholipase C epsilon 1)
- DOP1A (DOP1 leucine zipper like protein A)
- CLVS1 (clavesin 1)
- HSP90B1 (heat shock protein 90 beta family member 1)
- SPAG17 (sperm associated antigen 17)
- MMACHC (metabolism of cobalamin associated C)
- ZFHX3 (zinc finger homeobox 3)
- ZNF771 (zinc finger protein 771)
- MPO (myeloperoxidase)
- ARL10 (ARF like GTPase 10)
- TTI2 (TELO2 interacting protein 2)
- TSPAN31 (tetraspanin 31)
- HSP90AB1 (heat shock protein 90 alpha family class B member 1)
- VIL1 (villin 1)
- ACBD6 (acyl-CoA binding domain containing 6)
- PHYKPL (5-phosphohydroxy-L-lysine phospho-lyase)
- IPPK (inositol-pentakisphosphate 2-kinase)
- DIPK1B (divergent protein kinase domain 1B)
- TFRC (transferrin receptor)
- VPS4A (vacuolar protein sorting 4 homolog A)
- CTSB (cathepsin B)
- GSE1 (Gse1 coiled-coil protein)
- FKRP (fukutin related protein)
- ENOSF1 (enolase superfamily member 1)
- GCC2 (GRIP and coiled-coil domain containing 2)
- USHBP1 (USH1 protein network component harmonin binding protein 1)
- NUDT21 (nudix hydrolase 21)
- MIF4GD (MIF4G domain containing)
- LRPAP1 (LDL receptor related protein associated protein 1)
- FBXO11 (F-box protein 11)
- ACO2 (aconitase 2)
- ERCC4 (ERCC excision repair 4, endonuclease catalytic subunit)
- MLX (MAX dimerization protein MLX)
- STK17A (serine/threonine kinase 17a)
- HIRIP3 (HIRA interacting protein 3)
- FANCD2OS (FANCD2 opposite strand)
- RPL21 (ribosomal protein L21)
- DNAH11 (dynein axonemal heavy chain 11)
- ZNF593OS (ZNF593 opposite strand)
- EME1 (essential meiotic structure-specific endonuclease 1)
- LRRC75A (leucine rich repeat containing 75A)
- ENO1 (enolase 1)
- DHCR24 (24-dehydrocholesterol reductase)
- NUCB2 (nucleobindin 2)
- PHKG1 (phosphorylase kinase catalytic subunit gamma 1)
- LGALS8 (galectin 8)
- ZBTB25 (zinc finger and BTB domain containing 25)
- MRPL47 (mitochondrial ribosomal protein L47)
- NPB (neuropeptide B)
- DHX8 (DEAH-box helicase 8)
- MCMDC2 (minichromosome maintenance domain containing 2)
- OTUD4 (OTU deubiquitinase 4)
- RPS6KB2 (ribosomal protein S6 kinase B2)
- OPN1SW (opsin 1, short wave sensitive)
- LRRC59 (leucine rich repeat containing 59)
- ZC3H14 (zinc finger CCCH-type containing 14)
- UQCC6 (ubiquinol-cytochrome c reductase complex assembly factor 6)
- VRK2 (VRK serine/threonine kinase 2)
- PIGL (phosphatidylinositol glycan anchor biosynthesis class L)
- PLLP (plasmolipin)
